RRP15
Homo sapiens, CM4AI KOLF21J CRISPRi Gene Perturbation Atlas, Harmonizome

Up-regulated genes (566):
ABCA2, ABCD1, ABHD10, ABHD11, ACAD8, ACO2, ACSF2, ACSL5, ACTR8, ADAM12, ADAMTS18, ADAP2, ADCY10, ADGRF3, ADGRG3, ADHFE1, ADM2, ADPRM, ALAD, ALDH1A3, AMFR, ANKRD13B, ANKRD26, AP1M1, AP4B1,
APOA1, APOH, ARC, ARHGAP24, ARHGAP45, ARHGAP8, ARHGDIG, ARHGEF6, ARL10, ARRDC2, ARSB, ASB12, ASB7, ASB8, ASPN, ASPNAT, ATG9A, ATOSB, ATP7B, ATRIP, B3GALT2, BCDIN3D, BCL2L13, BGLAP, BICRA,
BMI1, BPNT1, BTLA, BTN2A1, C14orf93, C1orf105, C1orf210, C1QL1, C1QTNF12, C1QTNF4, C3, C3orf18, C5orf63, C8orf88, CA3, CA4, CADM1, CALCR, CALML4, CAMKK1, CARD8, CATSPERG, CAV2, CBX6, CBY3,
CCDC102A, CCDC106, CCDC154, CCDC158, CCDC74B, CCER2, CCM2L, CCNG1, CCT6A, CD164L2, CD302, CD53, CD72, CDC27, CDH3, CDHR5, CDKL2, CEACAM19, CEACAM21, CELA2B, CENPVL3, CEP41, CFAP43, CFAP46, CFAP68,
CFAP77, CFAP91, CHTF18, CIART, CLDN19, CLEC4A, CLPB, CNGB3, CNPY4, CNTNAP5, COL24A1, COL5A1, COLEC12, COLQ, COPS7B, CPLX4, CRAMP1, CRISPLD2, CRLF2, CSMD3, CSNK1E, CSPP1, CTNNB1, CTU2, CYB5R1,
CYP3A7, CYP4V2, DAW1, DAZAP2, DCDC1, DCX, DEK, DENND1C, DENND6B, DLX4, DNAAF8, DNAI3, DNAJB4, DNASE1L1, DORIP1, DPCD, DPP7, DRC3, DSC3, DTX1, DUS2, DUSP12, DYNC2I1, DZANK1, EBF1,
EDC4, EFCAB6, EGFLAM, EHBP1L1, EHD1, EID3, ELAVL3, ELFN1, EMID1, ENPP4, EOLA1, EPB41L4A, EPDR1, EQTN, ERV3-1-ZNF117, FA2H, FAM161B, FAM184B, FAM20C, FAM222A, FAM32A, FAM3A, FBXO40, FBXO8, FCSK,
FGFR3, FHIT, FIGN, FLAD1, FMNL1, FN3K, FOXJ1, FOXK1, FOXO3, FRMD8, GABRG1, GABRG3, GADL1, GALNT16, GAS1, GAS7, GJC3, GON7, GPCPD1, GPKOW, GPR135, GPR143, GPR155, GPR156, GPR34,
GPR82, GPRASP1, GPX4, GRHL3, GRK4, GRM1, H1-1, H2AC14, H2AC25, H2BC15, H3C1, H3C2, H3C8, HAPLN2, HCCS, HEG1, HEMK2, HFE, HGF, HINFP, HIRA, HMGA2, HMGCLL1, HS1BP3, HS3ST2,
HSPA1A, HTRA2, HYAL3, IDNK, IFI6, IGSF8, IKBKE, IL7, INKA2, INPP5A, IPMK, ITGA7, ITGB8, ITIH2, JADE1, JAGN1, JAKMIP1, JMJD7, KANK4, KATNA1, KCNC1, KCNC4, KCNE3, KCNJ10, KCNJ6,
KDF1, KEL, KIAA1614, KLC3, KLK1, KLRD1, LCA5L, LCN2, LDLRAD4, LDOC1, LIPI, LKAAEAR1, LNX1, LONRF2, LOXL4, LRCH4, LRG1, LRMDA, LRP1, LRP10, LRR1, LRRC3, LRRC34, LRRC49, LRRIQ4,
LSM2, LSMEM2, LTBP3, LZTFL1, M1AP, MACROH2A2, MAFF, MALL, MAP1LC3A, MAP7D1, MAPK3, MARCHF11, MARCHF2, MATN4, MBD6, MBNL2, MBTPS2, MEGF10-DT, MEOX2, MFSD11, MGAT2, MGAT4A, MIA, MICALL1, MICOS10-NBL1,
MID2, MLLT6, MN1, MOB3A, MORC2, MORN1, MPND, MSLN, MSMP, MTHFSD, MTMR9, MXD3, MYZAP, NAALADL1, NAGPA, NFKB1, NIBAN3, NICN1, NME4, NOX3, NPC2, NPY, NPY1R, NSUN5, NXPE3,
NYNRIN, OCA2, OPTN, ORAI3, PABPC1L, PACS1, PACSIN3, PARP6, PCDH9, PCDHA12, PDE3B, PDGFB, PGLYRP4, PHC2, PHEX, PIDD1, PIGB, PIK3AP1, PITPNM1, PKD1L3, PKHD1, PKLR, PLCD3, PLCD4, PLCH1,
PLEKHG5, PLXDC2, PLXNA4, POGLUT3, POLR3E, POU2AF3, PPFIA4, PPP1R42, PPP2R5B, PPP4C, PRDM10, PRICKLE3, PROM2, PRPH, PRRX2, PSPN, PTCD2, PTCH2, PTH2R, PTPRB, PTPRH, PVALB, PVR, PWWP2B, PXMP2,
PYGM, PZP, RAB27B, RAB3A, RAB5IF, RAI1, RASA4B, RASEF, RASSF4, RBM8A, RBP7, RCBTB2, REEP5, RGMB, RHBDL2, RHOU, RIBC2, RIMBP3, RING1, RIT2, RLIG1, RMC1, RNF212B, RNF213, RNF31,
RNF43, RP1L1, RPS27A, RRN3, RTN2, S1PR3, SALL4, SAPCD2, SCAMP3, SCLT1, SCUBE2, SDAD1, SDC3, SDF4, SDR42E1, SELENOP, SEMA3F, SEPTIN4, SEPTIN8, SERPINF1, SERPINI2, SF3A3, SFRP4, SGK1, SHC4,
SIPA1, SLA2, SLC12A4, SLC12A7, SLC15A3, SLC16A2, SLC18A2, SLC22A11, SLC24A1, SLC25A28, SLC2A12, SLC35A2, SLC45A3, SLC5A4, SLC67A1, SLC6A9, SLC7A11, SMAD3, SMN1, SMUG1, SNW1, SNX3, SOAT1, SORCS1, SP140,
SPACA6, SPDYE1, SPDYE12, SPEG, SPINK2, SPR, SPTBN1, SRCIN1, SRSF6, STRA6, STX19, STXBP2, SUGP1, SULT2B1, SUV39H1, SV2B, SYNE4, SYNGR3, SYT10, TAX1BP3, TBC1D30, TBX10, TCAP, TCEANC, TCF19,
TCIRG1, TCTN2, TEAD3, TEF, TELO2, TEX14, TFAP2C, TFCP2L1, THAP5, TINCR, TIPARP, TK1, TLCD1, TM4SF18, TMEM102, TMEM125, TMEM170B, TMEM200B, TMEM266, TMEM70, TMEM79, TMPRSS5, TMUB2, TNFRSF10A, TNFRSF25,
TONSL, TPD52L1, TPPP3, TRAF1, TRAIP, TRAPPC14, TRIB3, TRIM3, TRIM38, TRMT10A, TRPT1, TRPV4, TSTD1, TTLL10, TTLL11, TTLL6, TXNDC15, TXNL4B, UBXN11, UGT3A1, UNC80, UPF3B, UPP2, UQCC1, URI1,
USF1, USP19, USP2, USP5, USP51, UTRN, VBP1, VDR, VIPAS39, VSTM4, VWC2, WBP2NL, WDR45B, WDR5B, XKR4, YAF2, ZBTB39, ZBTB49, ZFPM2, ZHX2, ZKSCAN2, ZNF107, ZNF34, ZNF382, ZNF384,
ZNF415, ZNF416, ZNF449, ZNF471, ZNF513, ZNF548, ZNF619, ZNF620, ZNF639, ZNF688, ZNF740, ZNF75D, ZNF808, ZNF835, ZNF845, ZSCAN5A
